# LJP006 BT20 24H-CGP-60474-0.37

Organism: Homo sapiens
Source: Enrichr library LINCS L1000 Chem Pert
Set type: genes differentially expressed after treatment with a drug or compound
Resource: https://clue.io/

Up-regulated or higher (90):
- ACVR1 (activin A receptor type 1)
- ALB (albumin)
- AMBP (alpha-1-microglobulin/bikunin precursor)
- ANPEP (alanyl aminopeptidase, membrane)
- ASPN (asporin)
- ATP2B1 (ATPase plasma membrane Ca2+ transporting 1)
- CCL20 (C-C motif chemokine ligand 20)
- CERT1 (ceramide transporter 1)
- CFB (complement factor B)
- CHI3L1 (chitinase 3 like 1)
- CHL1 (cell adhesion molecule L1 like)
- COL11A1 (collagen type XI alpha 1 chain)
- COL5A2 (collagen type V alpha 2 chain)
- CPD (carboxypeptidase D)
- CPE (carboxypeptidase E)
- CPM (carboxypeptidase M)
- CXCL8 (C-X-C motif chemokine ligand 8)
- DST (dystonin)
- DYNLT3 (dynein light chain Tctex-type 3)
- EGR1 (early growth response 1)
- ENPP1 (ectonucleotide pyrophosphatase/phosphodiesterase 1)
- ERBB4 (erb-b2 receptor tyrosine kinase 4)
- EREG (epiregulin)
- ESR1 (estrogen receptor 1)
- F13A1 (coagulation factor XIII A chain)
- FAM8A1 (family with sequence similarity 8 member A1)
- FKBP5 (FKBP prolyl isomerase 5)
- FLRT2 (fibronectin leucine rich transmembrane protein 2)
- FRY (FRY microtubule binding protein)
- FST (follistatin)
- GALNT6 (polypeptide N-acetylgalactosaminyltransferase 6)
- GOLGA8A (golgin A8 family member A)
- GOLGA8B (golgin A8 family member B)
- GPC3 (glypican 3)
- GPNMB (glycoprotein nmb)
- GPRASP1 (G protein-coupled receptor associated sorting protein 1)
- GRB14 (growth factor receptor bound protein 14)
- GUCY1B1 (guanylate cyclase 1 soluble subunit beta 1)
- HGF (hepatocyte growth factor)
- HP (haptoglobin)
- IDS (iduronate 2-sulfatase)
- IFRD2 (interferon related developmental regulator 2)
- IGFBP3 (insulin like growth factor binding protein 3)
- IL1R1 (interleukin 1 receptor type 1)
- IL2RG (interleukin 2 receptor subunit gamma)
- ITM2A (integral membrane protein 2A)
- KCNMA1 (potassium calcium-activated channel subfamily M alpha 1)
- KCTD12 (potassium channel tetramerization domain containing 12)
- LOX (lysyl oxidase)
- LRRC15 (leucine rich repeat containing 15)
- LYZ (lysozyme)
- MAP4K4 (mitogen-activated protein kinase kinase kinase kinase 4)
- MBP (myelin basic protein)
- MEF2C (myocyte enhancer factor 2C)
- MMP9 (matrix metallopeptidase 9)
- MXRA5 (matrix remodeling associated 5)
- MXRA7 (matrix remodeling associated 7)
- MYO1B (myosin IB)
- NDFIP1 (Nedd4 family interacting protein 1)
- NSG1 (neuronal vesicle trafficking associated 1)
- PALMD (palmdelphin)
- PCBP2 (poly(rC) binding protein 2)
- PCK1 (phosphoenolpyruvate carboxykinase 1)
- PECAM1 (platelet and endothelial cell adhesion molecule 1)
- PEG3 (paternally expressed 3)
- PLVAP (plasmalemma vesicle associated protein)
- PRKCH (protein kinase C eta)
- RBP1 (retinol binding protein 1)
- RBP4 (retinol binding protein 4)
- RESF1 (retroelement silencing factor 1)
- RETREG1 (reticulophagy regulator 1)
- RRAGD (Ras related GTP binding D)
- SCARB2 (scavenger receptor class B member 2)
- SCD (stearoyl-CoA desaturase)
- SELENOP (selenoprotein P)
- SERPINF1 (serpin family F member 1)
- SFRP4 (secreted frizzled related protein 4)
- SLC16A7 (solute carrier family 16 member 7)
- SRPRA (SRP receptor subunit alpha)
- SSBP2 (single stranded DNA binding protein 2)
- SST (somatostatin)
- STC1 (stanniocalcin 1)
- STEAP1 (STEAP family member 1)
- TF (transferrin)
- TFPI (tissue factor pathway inhibitor)
- THBS4 (thrombospondin 4)
- TMEM259 (transmembrane protein 259)
- TMPRSS3 (transmembrane serine protease 3)
- TPPP3 (tubulin polymerization promoting protein family member 3)
- TYROBP (transmembrane immune signaling adaptor TYROBP)

Down-regulated or lower (73):
- AKR1B10 (aldo-keto reductase family 1 member B10)
- ANXA3 (annexin A3)
- ARHGAP29 (Rho GTPase activating protein 29)
- ASPM (assembly factor for spindle microtubules)
- ATG3 (autophagy related 3)
- ATMIN (ATM interactor)
- B4GALT5 (beta-1,4-galactosyltransferase 5)
- BASP1 (brain abundant membrane attached signal protein 1)
- BMP7 (bone morphogenetic protein 7)
- CBR3 (carbonyl reductase 3)
- CCNA2 (cyclin A2)
- CDC20 (cell division cycle 20)
- CDC25B (cell division cycle 25B)
- CDH1 (cadherin 1)
- CDK19 (cyclin dependent kinase 19)
- CENPA (centromere protein A)
- CENPF (centromere protein F)
- CLTA (clathrin light chain A)
- COTL1 (coactosin like F-actin binding protein 1)
- CSE1L (chromosome segregation 1 like)
- DKK1 (dickkopf Wnt signaling pathway inhibitor 1)
- DNAJB1 (DnaJ heat shock protein family (Hsp40) member B1)
- EGFR (epidermal growth factor receptor)
- ERBB2 (erb-b2 receptor tyrosine kinase 2)
- FABP7 (fatty acid binding protein 7)
- FGFR2 (fibroblast growth factor receptor 2)
- FHL2 (four and a half LIM domains 2)
- FXYD3 (FXYD domain containing ion transport regulator 3)
- FZD7 (frizzled class receptor 7)
- GLDC (glycine decarboxylase)
- GPRC5A (G protein-coupled receptor class C group 5 member A)
- GPX2 (glutathione peroxidase 2)
- H2AZ1 (H2A.Z variant histone 1)
- HOXB7 (homeobox B7)
- HSPA1A (heat shock protein family A (Hsp70) member 1A)
- HSPA8 (heat shock protein family A (Hsp70) member 8)
- IGFBP4 (insulin like growth factor binding protein 4)
- IGFBP5 (insulin like growth factor binding protein 5)
- IGSF3 (immunoglobulin superfamily member 3)
- INHBB (inhibin subunit beta B)
- JCHAIN (joining chain of multimeric IgA and IgM)
- KARS1 (lysyl-tRNA synthetase 1)
- KAZN (kazrin, periplakin interacting protein)
- KRT14 (keratin 14)
- KRT17 (keratin 17)
- KRT7 (keratin 7)
- LBR (lamin B receptor)
- LGALS3BP (galectin 3 binding protein)
- LITAF (lipopolysaccharide induced TNF factor)
- MMP7 (matrix metallopeptidase 7)
- MSMB (microseminoprotein beta)
- MYBL1 (MYB proto-oncogene like 1)
- NR2F6 (nuclear receptor subfamily 2 group F member 6)
- PCNA (proliferating cell nuclear antigen)
- PROM1 (prominin 1)
- PSMB8 (proteasome 20S subunit beta 8)
- RARRES1 (retinoic acid receptor responder 1)
- RNPS1 (RNA binding protein with serine rich domain 1)
- S100A7 (S100 calcium binding protein A7)
- SLPI (secretory leukocyte peptidase inhibitor)
- SOX9 (SRY-box transcription factor 9)
- TFAP2C (transcription factor AP-2 gamma)
- TLE4 (TLE family member 4, transcriptional corepressor)
- TOP2A (DNA topoisomerase II alpha)
- TPD52L1 (TPD52 like 1)
- TXLNA (taxilin alpha)
- TXNRD1 (thioredoxin reductase 1)
- TYMS (thymidylate synthetase)
- U2AF1 (U2 small nuclear RNA auxiliary factor 1)
- UBE2C (ubiquitin conjugating enzyme E2 C)
- UBE2S (ubiquitin conjugating enzyme E2 S)
- USP22 (ubiquitin specific peptidase 22)
- VCP (valosin containing protein)
